Set: RPS6KB1 knockdown 96h PC3
Species: Homo sapiens
Database: Enrichr library L1000 Kinase and GPCR Perturbations
Set type: genes differentially expressed after knockdown, knockout, mutation or overexpression of the named gene
Resource: https://clue.io/

Up-regulated or higher (300):
ABCD2, ABCG4, ACHE, ACOT11, ACR, ADAM17, ADAM20, ADAM5, ADARB2, ADCYAP1R1, ADRA2B, AFF4, AGRP, ALOXE3, AMBN, AMOT, APBA1, APOBEC2, APOL5, ARFIP2, ARHGEF15, ATXN2L, ATXN8OS, AVPR1B, B3GALT1,
BAK1, BCL2L10, BPY2, BRF1, BTNL2, BTNL3, BTRC, C8orf44, CA5B, CABP5, CACNA1I, CACNB1, CCDC33, CCT8L2, CDON, CEP97, CFAP68, CHRNA6, CHRNE, COPE, COQ8B, CTRB2, CTRL, CYP2A7P1, CYP2R1,
DBT, DCLK2, DDX27, DDX28, DISC1, DKFZP434C153, DNAH2, DNAJA2, DOC2B, DOK2, DRC11, DRD1, DRD2, DRD5, DYM, EFCC1, ERCC4, ERN2, ESRRB, EXOC6B, FAM182B, FAM224A, FBXL18, FGF16, FGF23,
FN3K, FNDC8, FOXC2, FOXD2, FOXE3, GABRB2, GABRG3, GAD2, GAPDH, GCK, GDF9, GGA3, GNAT1, GON4L, GPR12, GPR75, GRID2, H2AX, H2BC13, HCRT, HIPK3, HRH3, HS3ST3B1, HSD17B1, HSPA8,
HTR1D, HTR4, HTR7, HYAL4, HYDIN, IL3, IMPG1, JPH2, KCNE2, KCNH1, KCNJ5, KCNQ3, KEAP1, KIAA0509, KIR2DL1, KIR2DS3, KLHL22, KSR1, L3MBTL1, LMAN1L, LOC100129648, LOC100288594, LOC145678, LOC729164, LOC80054,
LY6G6E, MAP2K5, MAP2K7, MAPRE3, MAZ, MED14, MOCS3, MSR1, MST1L, MTFR1, MTHFR, MTOR, MVK, MYLK3, MYOG, N4BP3, NENF, NEU2, NEURL1, NFRKB, NLRX1, NOS1, NPBWR2, NPFFR1, NPHP1,
NPVF, NR0B2, NR2C1, NRAS, NRF1, NSDHL, NT5M, NUDT7, NYX, OAZ1, OBP2A, OR12D2, OR1D2, OR1F2P, OR1G1, OR2F1, OR2H2, OR2J2, OR52A1, OR7E19P, OSBPL7, OTUD7B, PAFAH2, PBOV1, PBX2,
PCDHB1, PDE11A, PDE12, PDPR, PFKL, PGP, PHF20L1, PIK3R2, PIWIL2, PLA2G1B, PLA2R1, PODNL1, PPP1R37, PRDX2, PRRG2, PTGER1, PTPN6, PVT1, PXMP2, RAD52, RBBP9, RBM19, RCVRN, REG1CP, RHPN1-AS1,
RIF1, RNF185, ROBO3, RPIA, RPL31, RPL5, RPL6, RPL7, RPS28, RPS6KA6, RRH, RRN3P1, RRS1, RUNX1, RUNX2, RXRB, S1PR2, SBNO1, SCAND2P, SCN2B, SCTR, SEC14L4, SHH, SLC16A8, SLC1A7,
SLC28A2, SLC39A9, SLC4A8, SLC9A3, SLIT3, SMAD5-AS1, SNRPC, SNX13, SOAT2, SP3P, SPACA1, SPATA6L, SPIN2A, SPINT3, SPR, SRCAP, SSX7, ST3GAL4, STK11, TAL1, TAOK2, TAPT1, TAS2R7, TBC1D22B, TBC1D2B,
TBX1, TBX10, TBX6, TCP10L3, TET3, TEX12, TEX13B, TEX15, TH, THNSL1, TLE4, TLR4, TMEM238L, TMEM74B, TMSB10, TNK1, TNPO2, TNR, TPT1, TPT1P8, TRIM10, TRIM46, TRMT9B, TRPM8, TSNAXIP1,
TSPY1, TUBGCP2, UBTD1, USP27X, VENTXP1, VILL, VIPR2, VWA7, WNT1, YIF1B, YIPF2, YWHAH-AS1, ZBTB7C, ZC2HC1C, ZC3H7B, ZFAND3, ZFYVE9, ZGPAT, ZIC4, ZNF221, ZNF253, ZNF335, ZNF44, ZNF550, ZSWIM1

Down-regulated or lower (300):
AARSD1 ACOX3 ACRV1 ACTG1 ACTL7B ACTN3 ADAM19 ADAM22 ADAMTS6 ADCY10 ADGRB3 ADGRV1 AFF3 AGK AKAP6 AMELX ANAPC13 ANKRD12 ANKRD27 ANKRD53 AP4E1 APC2 ARHGAP26 ARMC8 ASMT
ATG3 AURKC B3GALT5 BAHD1 BCL9 BICRAL C22orf31 CABP2 CACNA1C CACNA1G CACNG2 CACNG5 CBLB CBX7 CCAR2 CCDC144A CCSER2 CD180 CD22 CDC23 CDC25C CEP164 CERNA1 CHRNB4 CLEC4E
CLOCK CLP1 CMKLR1 CNDP2 CNTNAP3B COG5 COLQ COPS2 CRIPT CSN1S1 CSRP1 CT62 CXCR5 CXCR6 CYLC2 DCLRE1A DDX10 DGCR5 DGKI DHRS7 DHX29 DIAPH3 DIMT1 DKFZP434A062 DLGAP1
DLL3 DMC1 DTNB DTWD1 DUS4L EBNA1BP2 EEF2KMT EFCAB11 ELOVL6 ENTR1 EPM2A ERICH1 EZH1 EZH2 FAM114A2 FAM13C FAM149B1 FAM204A FAM76A FBXO4 FGD1 FLAD1 FLJ11292 FLJ21369 FSCN2
FSTL4 GABRR1 GADD45A GARNL3 GFOD1 GFRA2 GLB1L GPATCH4 GPR107 GPR173 GPX5 GRIA4 GRIK2 GRIK4 GRIN2C GRIP2 GRK4 GSC2 GSTT4 GTF2A1 H3-4 H4C13 HCN4 HGS HLA-DRB4
HMGXB3 HNRNPA3P1 HTR7P1 IFNA1 IGH IGKV1D-8 ISG20L2 ITGB1 JAK3 KCNA2 KCNAB3 KCNH6 KCNJ13 KIAA0087 KIF25-AS1 KLHL1 KNL1 KYAT1 LAMB4 LILRA3 LOC100130354 LOC100506571 LOC220077 LOC57399 LOC92249
LZTS1 MAGEB3 MAGEB4 MAP3K6 MAPK1IP1L MED7 MED8 MINAR1 MIR622 MLH3 MPIG6B MRPL19 MRPS18C MTREX MYCN MYCNOS MYL3 NCAPG2 NFIC NIN NKIRAS2 NOVA2 NRG2 NTRK3 OCM2
OGG1 OLAH OPRM1 OR10C1 OR10H2 OR2B6 OR2H1 OR2W1 OR7A10 OR7A17 OR7E87P OSM PAPOLB PARP11 PAX7 PAX8 PCDH11X PCDHA3 PCDHGA11 PDC PDE6H PDX1 PHEX PHF24 PIAS1
PIK3IP1 PIK3R5 PKD2L2 PKDREJ PKNOX2 PLCH1 PLOD3 PMPCB POFUT1 POGK POU3F3 POU4F3 POU6F1 PPARD PPIAL4A PPIP5K1 PRKAA2 PRKN PRMT2IP PRR14L PRRC1 PURG PYGO1 PYHIN1 QTGAL
RAB40A RAD21L1 RASGRF1 RBFA RBMXL2 RBMY2FP RCAN3 RECQL5 RNF31 RNF44 RO60 RPAP1 RPGRIP1 RPLP0 RPS18 RPS19 RRP1B SCN5A SEMA3D SGCD SGPL1 SH3BP2 SIGLEC7 SLC25A30 SLC2A4
SLC30A4 SLC5A12 SLC5A2 SLC5A6 SLITRK2 SMAD9 SMYD3 SOX10 SPAG11A SPATA1 SPATA31C2 SPICE1 SSTR5 TAF7L TAS2R14 TBCD TBL1Y TECPR2 TEX13A TFDP3 THPO TIPARP TLR6 TLX3 TMCO1
TMEM50A TMPRSS15 TNKS TP53AIP1 TRBC2 TRBV10-2 TREH TRIB3 TRIO TRPC7 TSSK1B TTC21B TYRO3 UBE2D2 UBQLN2 VAX2 VWA8 WDCP WRNIP1 ZMYM6 ZNF235 ZNF440 ZNF442 ZNF81 ZSCAN32
